# A549 AZ 960 10UM 24H

Organism: Homo sapiens
Source: Enrichr library Sciplex Drug Perturbation Signatures 2025
Set type: genes differentially expressed after treatment with a drug or compound
Resource: https://jaspar.elixir.no/

Up-regulated or higher (500):
BAZ2B, ABL2, ZMAT3, DNAJA1, AOPEP, TBC1D5, HEATR5A, YWHAG, SPTBN1, ACYP2, MIDEAS, KLHL20, PPP1R9A, TGFBI, GALNT15, SERPINE2, HNRNPUL1, RRM2B, UHMK1, ANXA7, CRIM1, SPINT2, AK3, PPIB, TAB2,
ARL15, CAPN1, AKAP11, ATRX, ARL6IP5, GPAT3, TSPAN14, CCNI, NRG1, STAT3, IRAK1, SAMD12, RACK1, RPLP1, RPL19, TMEM123, UPF2, GALNT1, RNF13, RAB3IP, AHNAK, ATXN7L1, STAT6, PFKP, TESK2,
PKD1L2, CLASP2, ADAM9, AFF4, BBS2, ALDH3A1, FAM13B, FBXO11, RFX7, VPS72, ITGAV, KDM5B, SCAP, PDSS2, LARP1, GLI2, RPS17, GPRC5A, GDF15, VDAC1, PARP4, ALCAM, MED12, TNFRSF21, ZNF217,
ARHGAP24, SKP1, SOX4, PLP2, MYO5A, NOP2, TM7SF3, SMAD3, EPC1, EXOC6B, MBD4, FBN2, TLN1, EEF1D, DOCK5, VTA1, SUSD1, ESYT2, ERC2, LSM12, MIB1, KDELR1, MYOF, EVI5, SPATA17,
ANKRD28, CLU, SKAP2, CD70, POLH, PRAG1, EIF4G2, TM9SF3, SCAF1, SLIT3, ABTB3, ARFGEF1, SLC35E3, AREG, CCND1, LRRFIP1, HPGD, LIPH, ATF7IP, CEMIP2, NRCAM, NRIP1, YBX3, HSPA5, SLC41A2,
HSP90AB1, MDM2, LTAP1, H3-3B, TGIF1, CAPN2, SHTN1, PARD3B, MARK2, KRT81, UBE2G1, ASXL2, EMC3, CCT7, TMBIM6, KIF1C, PKM, DKK1, AKR1C3, ITM2B, UBL4A, AKR1C1, CD81, COL5A2, FBXO22,
NUAK1, UBP1, HUWE1, EEF2, RPLP0, KTN1, ATP2A2, NUDC, REV3L, APP, EIF4G1, FRMD3, ARHGEF7, ASH1L, AKR1B10, TANC1, BAZ1A, ATP1B1, HNRNPC, PLA2G4A, CAP1, RND1, KDM6A, ZBTB35, TANC2,
ASCC3, EFL1, AGR2, TPI1, AHCTF1, ZC3H3, ARHGAP18, BCL2L1, CLPX, COPB2, ASPH, EPB41L1, ITPRID2, WDR43, FTH1, TCF7L2, ITPA, BTBD10, PCLO, PBX1, NECTIN3, NHP2, CPLANE1, TRIM66, DNAJC10,
SRGAP2, PALLD, KITLG, TRIP12, RPS2, MAP1B, BCAP31, FRAS1, SLC38A10, ANXA1, SUCO, PTPN4, MYO6, SGCD, CPNE4, AAK1, TCF12, NEDD9, SCARA5, TADA3, GSK3B, PABPC1, TRIM9, SVIL, NTN4,
ETV6, ZNF518A, BICD1, DCBLD2, RPS11, KDM4B, EREG, ASTN2, FAM107B, ABHD2, DST, PREPL, TNFRSF12A, ASAP1, POTEF, FAM222B, USP8, CAMK2D, DNM3, TMUB2, PTGES2, HECW1, RARB, CEACAM6, ABI1,
CDC42BPB, ZDHHC5, PRKD3, TNFRSF10A, TEX9, RPL10A, FRMD5, DUSP16, RFX3, PRSS23, PLCD3, PERP, ARHGAP5, TRIO, TGOLN2, AKR1C2, MAP3K8, ITGA2, ATP11B, CAVIN1, WDR11, FTL, PTBP3, LSAMP, EIF2AK4,
VPS13C, IDE, PHF14, GOLM2, CDK6, ALDH1A1, S100A10, RHOA, TYW1B, PSME4, SYTL2, LEPROT, ZNF644, ZC3H15, UBE2H, NQO1, GRIN2D, MAPK6, IMMT, DENND6A, TRAM1, MAP4, CYFIP2, SSBP2, ZBTB38,
PPP2R5C, ACTG1, CSNK1G1, BOD1L1, IMMP2L, PCSK7, ATL3, COX15, RPS8, OLA1, MPG, RNF43, NRP2, SDF4, TFPI2, ZEB1, ITGA6, HSD17B4, KRT7, COPA, DYNC1LI2, GOLGA4, TNRC6A, BRD10, IKBIP,
GCNT3, COTL1, WWC1, EMC7, VPS13D, BDNF, LPP, RESF1, BAX, YWHAB, SERBP1, GULP1, KRT19, SAMD4A, HMOX1, CDC50A, TNFRSF10B, ITM2C, ADAM10, BCLAF1, ERGIC1, CTNND1, SKIC3, UGDH, CDPF1,
VCL, GCNT2, VGLL3, TNS3, ATP2B1, SPICE1, HEXB, ITGB5, CTPS1, SYNE1, MMP24, KAT6B, ERP44, USP25, ARHGAP22, TRIML2, GALNT10, GPC6, COPB1, WARS1, KRT8, TNKS, CWC27, URB1, TENT5A,
GCLM, EPB41L4A, PGM2L1, CAV1, ZFHX3, CEP85L, MED29, PCNX1, CHST11, BTN3A3, AEBP2, AKAP13, PPP3CA, EIF3K, CARMIL1, AMIGO2, PTPRM, DYNC1H1, GRIN2B, TIGAR, ASCC1, ZFAND5, VARS1, TEAD1, UBR3,
S100A6, DDB2, CYB5B, RPS12, ATAD2B, HSPH1, GXYLT1, CD151, RPAIN, ARL4C, MCMBP, SLC35F3, CUL2, MYH9, SERTAD2, MAP3K11, NLRP2, DLGAP4, LHFPL2, ABCC2, CTSS, RNF103-CHMP3, RPL39, PLS3, NHS,
ATP5F1B, FAT1, LMNA, PEBP1, PYGB, CALD1, ZNF81, IFT81, ACTN1, WNT7B, DOCK10, SAR1A, RTN4, ROCK1, MAML2, SULF2, PAPPA, ACTN4, GIPC1, CLTB, RBBP6, RPS27L, ARPC3, TMEM192, EPHB2,
CYRIB, TSPAN15, MACF1, KIF16B, AHNAK2, CANX, MARK3, LASP1, WAPL, KMT2E, ROCK2, KIF1B, ZFP36L1, NDUFAF6, SQSTM1, RPS27A, MYO1B, MAGI3, GLS2, KDM5A, CLDN1, PRICKLE2, SWAP70, NAV3, PPP1R12B,
FLNB, SYT1, PMEPA1, TXNRD1, MKLN1, ANO6, TASOR2, TGFB2, ERH, RPL7A, CCDC80, PON2, S100A4, GAPDH, HSP90AA1, PLD3, ANKIB1, INPP4B, PLOD2, DGKD, PRP4K, SERPINE1, FLNA, SLK, PNPLA8

Down-regulated or lower (500):
ABCC1, ABCC3, ABR, ACACA, ACSL3, ADGRV1, ADIPOR2, AFG2A, AGAP1, AK1, ANAPC11, ANKRD11, ANKRD27, ANLN, ANP32A, ANTXR1, ANXA4, APPBP2, ARHGAP11B, ARHGAP17, ARHGAP26, ARID1B, ARL13B, ARRB1, ASPM,
ATAD2, ATAD5, ATG7, ATP9A, ATRAID, ATRN, ATXN2, ATXN3, B4GALT1, BAZ1B, BCAS3, BIRC6, BLM, BRCA1, BRCA2, BRD4, BRIP1, BSG, BUB1, C5, CA12, CACNA1D, CACNA2D1, CACUL1, CADM1,
CALR, CAMKMT, CASP8AP2, CATSPERB, CCDC138, CCDC57, CD99L2, CDC25C, CDC27, CDCA2, CDK19, CDK5RAP2, CENPE, CENPF, CENPI, CENPP, CEP112, CEP128, CEP135, CEP152, CEP55, CEP89, CHAF1A, CHPT1, CKAP4,
CKAP5, CLDN2, CLIP2, CMSS1, CNKSR3, CNNM2, CNTLN, CNTN1, CNTNAP3B, COA1, COL4A5, COMMD1, COX4I1, CP, CPLX2, CPT1A, CSNK2A2, CTDSPL2, CUL3, CUX1, CYFIP1, CYP24A1, DAPK1, DCAF7, DENND1A,
DENND4C, DENND5A, DENND5B, DHDDS, DHX15, DIAPH3, DIP2B, DIS3L, DMXL2, DNAAF9, DNAJC1, DNM1, DNM2, DPY19L1, DSG2, DTL, DTNB, ECE1, EFNA5, EHBP1, EIF3A, ELF2, EML4, EMP2, EPHX1,
EPS15, ERBB3, ERCC6L2, EXOC4, EXOC6, EZR, FADS2, FAF1, FAM177A1, FANCA, FANCD2, FANCI, FBXL17, FBXO17, FBXO21, FCGBP, FCHSD2, FGA, FGD6, FIGN, FILIP1, FMNL2, FN1, FNBP4, FOSL1,
FOXK2, FOXM1, FTO, FYCO1, GABRB3, GLG1, GMDS, GNAQ, GNPDA1, GPRIN3, GPX2, GRAMD1A, GRAMD1B, GTF2I, GTF2IRD1, H4C3, HACD3, HDGF, HIP1, HNRNPL, HOMER2, HOOK3, HP1BP3, HS2ST1, HSD17B11,
HSPA9, ID1, ID3, IGFBP4, INO80, INTS2, IPO7, IPO9, IPPK, IRS2, ITCH, JMJD1C, KANSL1, KCNJ14, KIAA0232, KIAA0319, KIAA1958, KIF11, KIF13A, KIF13B, KIF14, KIF18B, KIF4A, KLF5, KLHDC10,
KLHL23, KNL1, KNTC1, KPNA2, KRT18, KYNU, LARGE1, LDLR, LEO1, LGR4, LPGAT1, LRIF1, LRP1B, LRP5, LRPPRC, LSM14A, LTBP1, LYPLA1, MAML3, MAP3K2, MAP3K20, MASTL, MBOAT2, MCM10, MCM4,
MCM8, MED13, MED13L, MGAT5, MICU1, MIS18BP1, MKI67, MLEC, MLLT10, MLPH, MMS22L, MORF4L1, MPRIP, MRPL13, MRTFB, MSH3, MTA3, MTUS1, MUC5AC, MUC5B, MYADM, MYH10, MYO10, MYO18A, MYO19,
MYO1D, MYO1E, MYO5C, MZT2B, NAA38, NAP1L4, NBAS, NCAPD2, NCAPG, NCAPG2, NCOA1, NCOA3, NECTIN2, NEMP1, NEO1, NFATC2IP, NFE2L2, NFIA, NFIB, NHERF1, NHSL1, NLK, NNMT, NOL10, NOP56,
NOP58, NOSTRIN, NPAS2, NR4A1, NRF1, NSD2, NSD3, NSMCE4A, NTRK3, NUCB1, NUCKS1, NUP107, NUP160, OPA3, OPHN1, P4HA1, PALS1, PAWR, PBRM1, PBX3, PCYOX1, PDE10A, PDE4D, PDE8A, PDIA4,
PDLIM5, PDS5B, PER2, PEX14, PHC3, PHGDH, PIAS1, PIGN, PIK3C2B, PLCE1, PLD5, PLEKHA5, PLEKHA6, POLE, POLK, PPA2, PPCDC, PPIG, PPP4R1, PPP6R2, PRC1, PRELID2, PRIM2, PRKCA, PRKCSH,
PRKDC, PRKRIP1, PRR11, PSD3, PSMD1, PTBP2, PTGR1, QSER1, RAB10, RAB6A, RABGAP1L, RALGAPA1, RAP1B, RAP1GAP2, RAPH1, RASA2, RBBP8, RBFOX2, RBFOX3, RBL1, RBM26, RBM33, RBM39, RBMX, RBPMS,
RFWD3, RGS17, RHPN2, RNF10, RNF111, RNF213, RNF216, RNF38, ROBO1, RPH3AL, RPL13A, RPL28, RPL35, RPL37A, RPN1, RPS5, RPS7, RPS9, RRBP1, RREB1, RRM1, RRM2, RRP7A, RSPO3, RTTN,
SBF2, SCMH1, SERINC5, SFXN5, SGO2, SGPP1, SHANK2, SHC1, SIK3, SLC12A2, SLC1A5, SLC20A2, SLC22A23, SLC22A3, SLC23A1, SLC25A43, SLC2A3, SLC45A4, SLC7A5, SMAD2, SMARCC1, SMC1A, SMC4, SMCHD1, SMOC1,
SMYD3, SNX24, SNX5, SNX8, SOS1, SPATS2, SPG11, SREBF1, SREBF2, SRGAP1, SRPK1, SRSF4, SSH2, ST6GAL2, STIL, STRN3, SUCLG2, SUFU, SYAP1, SYNE2, TACC2, TADA2A, TAF15, TBC1D8, TBC1D9B,
TBL1X, TCF25, TEX10, TFDP2, TFPI, THEM4, THRB, TJP1, TLK1, TLK2, TM4SF20, TMEM164, TMEM41B, TMEM65, TMPO, TMTC2, TNFRSF1A, TOM1L1, TOMM70, TOP2A, TOPBP1, TP53, TPST1, TPX2, TRA2B,
TRAPPC9, TRIM28, TRPM7, TTC19, TTC28, TUBA1B, TUBB, TUBD1, TUBGCP5, TUT7, UBAP2, UBE2E2, UBE2K, UBE2O, UBE2R2, UBR1, UBTF, UIMC1, UNK, URI1, USP24, USP32, USP36, USP37, UTRN,
VCAN, VKORC1L1, VPS13A, VPS51, VRK1, VTI1A, WAC, WDHD1, WDR12, WDR33, WDR62, WSB1, WWOX, XPO1, YY1, ZBTB20, ZCCHC7, ZFAND3, ZFAND6, ZFP36L2, ZKSCAN1, ZMYM2, ZNF609, ZNRF3, ZSWIM5
